AD-86-OB47_10uM
Homo sapiens, Harmonizome dataset NIBR DRUG-seq U2OS MoA Box Gene Expression Profiles

Dose=10uM, Icilin, TRPM8 agonist;Induction of Brown Adipose Tissue (BAT) thermogenesis;TRPA1 Agonists targeting TRPA1, TRPM8 (Novartis, 161930)

Link: https://pubchem.ncbi.nlm.nih.gov/compound/161930
Set type: drug perturbation
Association: gene-drug perturbation associations by differential expression of gene following drug perturbation
Measurement: gene expression by RNA-seq

Increased expression (10):
CRYAB, MYL6, UBC, ATP6V0B, C19orf33, RABAC1, RPL18A, FAU, PFDN5, YIF1A

Decreased expression (4):
- SLC25A3 (solute carrier family 25 member 3)
- DDB2 (damage specific DNA binding protein 2)
- PIANP (PILR alpha associated neural protein)
- PARD3 (par-3 family cell polarity regulator)
